Organism: Mus musculus
Source: Enrichr library RNAseq Automatic GEO Signatures Mouse
Set type: genes differentially expressed between conditions of a GEO RNA-seq study

Up-regulated or higher (250):
2310033P09Rik, Ablim2, Acrbp, Adam8, Anks3, Anp32a, Anxa11, Ap1g2, Ap1s3, Arhgef25, Arl3, Atp6v1d, Atp6v1g2, Atxn2l, AW822252, B230217C12Rik, Baiap2, BC005624, Bex2, Bex3, Bmp1, C1ql2, Ca11, Ca12, Hpca,
Calcoco1, Calm2, Camta2, Cbfa2t3, Cbx7, Ccdc3, Ccdc34, Cdr2l, Cherp, Chgb, Ciz1, Clasrp, Clk1, Clk2, Clk4, Cnbd2, Cnot3, Cntnap1, Cpne6, Cracdl, Crls1, Crtc2, Csf2ra, Csnk2a1-ps3, Cygb,
Dbndd2, Ddn, Ddrgk1, Ddx55, Dlgap1, Dmpk, Dnajb5, Dnajc7, Dnajc8, Dnase1l2, Dnm1, Doc2b, Dok3, Dtx3, Dvl2, E130114P18Rik, Eif5b, Erf, Evc2, Fam131a, Fam163b, Fkbp1a, Fkbp2, Fkbpl, Fmnl1,
Fus, Fxyd1, Gas2l1, Gclc, Gjb1, Gm10177, Gm10231, Gm16253, GM20390, Gm34583, Gm4149, GM42641, Gm43580, Gm6563, Gm7367, Gpd1, Gpr62, Gps2, Grhl1, Gripap1, Gsn, Gtf2f1, Hapln4, Hax1, Hdac8,
Hddc3, Hexim1, Hnrnph3, Hps1, Hsf1, Ik, Inpp5j, Irf3, Jdp2, Josd2, Jun, Kcnab2, Kcnab3, Kcnc3, Kcng4, Elk1, Kcnip2, Kctd1, Klc2, Kmt5a, Krt9, Lenep, Leng1, Lrrc10b, Lurap1l,
Lyar, Lzts3, Mal, Mapk1ip1, Mas1, Mast3, Matk, Mbd6, Mink1, Mmp17, Mpc1-ps, Mphosph6, Mrps26, mt-Nd4l, Mterf4, Muc3a, Muc6, Mylk, Nab2, Nabp2, Napepld, Ncdn, Nckipsd, Ndufa1, Ndufb3,
Neurod2, Arc, Npas4, Nrgn, Nrn1, Nsrp1, Ntf3, Pabpn1, Paf1, Pdap1, Pdcd7, Pdlim7, Penk, Pet100, Pfdn5, Phospho1, Phyhip, Pin4, Pip5k1b, Pla2g2f, Plekha2, Plekhg5, Plk5, Plppr2, Pnrc1,
Polr2e, Polr2j, Porcn, Ppp1r1b, Prdm8, Prkcg, Prr13, Prr14, Prrt1, Prrt2, Ptk2b, Rapgefl1, Rasd2, Rasgef1a, Rasl10a, Rgs14, Rilpl1, Rin1, Rnf112, Rogdi, RP23-145I16.3, Rpf2, Rpl27, Rps6kb2, Rsrc2,
Safb2, Sec14l2, Sfr1, Shfl, Shisa7, Slc26a10, Slc39a2, Snx22, Spns2, Srf, Srp14, Stc2, Syna, Synpo, Taf15, Taf9, Tamalin, Tanc1, Tbata, Tceal3, Tceal5, Tgfbr3l, Thbs3, Thbs4, Thpo,
Tle2, Tm6sf2, Tmem191, Tmem258, Tmem39a, Tmem39b, Tmem86b, Tmt1a, Tnfrsf25, Tob1, Tpm1, Trmt1l, Trpc6, Tspyl2, Ube2g2, Wbp2, Wipf3, Wnk4, Ybx2, Ypel4, Ywhah, Zbtb7a, Zfp579, Zmat2, Zrsr2-ps1

Down-regulated or lower (250):
Abca1, Abca9, Acvr2a, Adamts16, Adcyap1, Adcyap1r1, Adgra2, Adgre1, Adgrg6, Adm, Ahnak2, Akap12, Alcam, Aldh5a1, Amot, Ankfn1, Ankrd34c, Antxr1, Apln, Aplnr, Apold1, Arb2a, Arrb1, Asb1, Atrip,
Atrnl1, Atxn7l3b, Bglap3, Brinp3, C1d, Ca8, Calu, Camk2d, Cav1, Cav2, Cbln2, Cbx5, Ccdc50, Ccdc80, Ccn1, Ccn2, Ccser2, Cd164, Cd53, Cd93, Cdh20, Cdh7, Cfap69, Cfh, Cfl2,
Chml, Chrdl1, Clasp2, Cmtm4, Cntn6, Col18a1, Col1a2, Col23a1, Col24a1, Col3a1, Col4a5, Coro2a, Ctnna2, Cux2, Cwh43, Cxadr, Cyyr1, Dcbld2, Dennd3, Depp1, Deptor, Dgkk, Dio2, Dipk1c, Dnajc5,
Dnmt3a, Dpy19l1, Dpysl3, Dpysl5, Dynlt1a, Dzank1, Edil3, Edn1, Ednrb, Eeig2, Egfr, Elovl2, Elp4, Ets1, Etv6, F13a1, Faap100, Fabp7, Fnbp1l, Fndc3a, Frmd3, Fstl1, Gab2, Gabra3, Gabrg1,
Garnl3, Gdpd5, Gjd2, Gli3, Glud1, Gm14295, Gm14325, Gna13, Gnai1, Gnb1, Gng4, Grb10, Grin3a, Grm3, Hacd4, Hbs1l, Hccs, Hecw2, Heg1, Hic1, Hint3, Hip1, Hivep1, Hs2st1, Hs6st2,
Hspg2, Ids, Ier3, Igf1, Ildr2, Ipo11, Isoc1, Itga5, Itgav, Itgb1, Itpripl2, Jazf1, Kctd12b, Kctd5, Kdr, Kif13a, Kitl, Klhl13, Kpna2-ps, L2hgdh, Lama4, Lamc2, Lamc3, Lancl2, Lepr,
Lgi2, Lgr6, Lhfpl3, Lims1, Lpcat1, Lsm11, Man2a1, Minar2, Mrc1, Myo5a, Myof, Neto2, Neurl1b, Nid1, Nid2, Nme2, Nrep, Ntsr1, Ogn, Olfml2a, Oprl1, Pak6, Pbx1, Pbx3, Pcdh11x,
Pcdh15, Pdgfra, Pdzph1, Phactr2, Piezo1, Plcxd2, Plxdc2, Plxnc1, Plxnd1, Pogk, Prph, Ptgfrn, Ptpn4, Ptprf, Ptprm, Ptprt, Rab11fip5, Rab31, Ranbp9, Rassf3, Rcn1, Reep1, Retreg1, Rflnb, Rimklb,
Rims2, Rims3, Rnf144a, Rnf152, Rora, Rpl39-ps1, Rps27a-ps3, Rps6ka6, Rxfp1, Sash1, Slc16a1, Slc17a6, Slc22a23, Slc22a3, Slc30a4, Slc35f1, Slc38a2, Slc40a1, Slc7a1, Socs3, Sox5, Sox6, Spin1, Sppl3, Stard4,
Stard7, Stk17b, Swap70, Tmed8, Tmem164, Tmem229a, Tmem65, Tox, Tril, Trim66, Tshz2, Tshz3, Txnip, Ubxn7, Uhmk1, Unc13c, Unc5d, Usp22, Usp43, Usp6nl, Vat1l, Vwf, Wwp1, Zdbf2, Zmat4

Gene list: Hippocamppal Room Air 85 GSE111189 1
Study: GSE111189
